# roxithromycin-4192

Organism: Homo sapiens
Source: Harmonizome dataset CMAP Signatures of Differentially Expressed Genes for Small Molecules
Set type: small molecule perturbation
Association: gene-small molecule associations by differential expression of gene following small molecule perturbation
Measurement: gene expression by microarray

Increased expression (98):
- CCN6 (cellular communication network factor 6)
- PFKFB2 (6-phosphofructo-2-kinase/fructose-2,6-biphosphatase 2)
- PIK3C2G (phosphatidylinositol-4-phosphate 3-kinase catalytic subunit type 2 gamma)
- DAPK2 (death associated protein kinase 2)
- RHPN1-AS1 (RHPN1 antisense RNA 1)
- COL17A1 (collagen type XVII alpha 1 chain)
- ATF7IP (activating transcription factor 7 interacting protein)
- FAM120C (family with sequence similarity 120 member C)
- DOK4 (docking protein 4)
- NPTXR (neuronal pentraxin receptor)
- PLVAP (plasmalemma vesicle associated protein)
- SDHD (succinate dehydrogenase complex subunit D)
- GPATCH4 (G-patch domain containing 4 (gene/pseudogene))
- REG1A (regenerating family member 1 alpha)
- SCNN1A (sodium channel epithelial 1 subunit alpha)
- LRCH1 (leucine rich repeats and calponin homology domain containing 1)
- LAIR2 (leukocyte associated immunoglobulin like receptor 2)
- TNK2 (tyrosine kinase non receptor 2)
- HPSE2 (heparanase 2 (inactive))
- TMPRSS2 (transmembrane serine protease 2)
- TBC1D30 (TBC1 domain family member 30)
- FUT6 (fucosyltransferase 6)
- HIC2 (HIC ZBTB transcriptional repressor 2)
- PRB4 (proline rich protein BstNI subfamily 4)
- TSNAXIP1 (translin associated factor X interacting protein 1)
- CLEC1A (C-type lectin domain family 1 member A)
- HABP2 (hyaluronan binding protein 2)
- RUNX1 (RUNX family transcription factor 1)
- PLEKHS1 (pleckstrin homology domain containing S1)
- WNT3 (Wnt family member 3)
- DPYS (dihydropyrimidinase)
- ST8SIA3 (ST8 alpha-N-acetyl-neuraminide alpha-2,8-sialyltransferase 3)
- ADAM3A (ADAM metallopeptidase domain 3A (pseudogene))
- CLUHP3 (CLUH pseudogene 3)
- ZNF688 (zinc finger protein 688)
- SMC1A (structural maintenance of chromosomes 1A)
- PPP1R37 (protein phosphatase 1 regulatory subunit 37)
- CORO2B (coronin 2B)
- PREX2 (phosphatidylinositol-3,4,5-trisphosphate dependent Rac exchange factor 2)
- CRHR2 (corticotropin releasing hormone receptor 2)
- MPPE1 (metallophosphoesterase 1)
- LILRP2 (leukocyte immunoglobulin-like receptor pseudogene 2)
- CRISP2 (cysteine rich secretory protein 2)
- EFS (embryonal Fyn-associated substrate)
- ITGB3 (integrin subunit beta 3)
- H2AX (H2A.X variant histone)
- GRIA3 (glutamate ionotropic receptor AMPA type subunit 3)
- PDE4DIP (phosphodiesterase 4D interacting protein)
- RPS4Y1 (ribosomal protein S4 Y-linked 1)
- NR4A2 (nuclear receptor subfamily 4 group A member 2)
- RGS16 (regulator of G protein signaling 16)
- PRMT2IP (PRMT2 interacting protein)
- SNCA (synuclein alpha)
- TCIM (transcriptional and immune response regulator)
- SLC48A1 (solute carrier family 48 member 1)
- IL1R1 (interleukin 1 receptor type 1)
- RGR (retinal G protein coupled receptor)
- IZUMO4 (IZUMO family member 4)
- OGFR (opioid growth factor receptor)
- ADAM7 (ADAM metallopeptidase domain 7)
- GPSM3 (G protein signaling modulator 3)
- PADI4 (peptidyl arginine deiminase 4)
- CACNG5 (calcium voltage-gated channel auxiliary subunit gamma 5)
- TTC12 (tetratricopeptide repeat domain 12)
- ZFP36L2 (ZFP36 like 2 zinc finger CCCH-type)
- KIF1C (kinesin family member 1C)
- GLRA1 (glycine receptor alpha 1)
- ARHGEF10 (Rho guanine nucleotide exchange factor 10)
- GZMM (granzyme M)
- MAPT (microtubule associated protein tau)
- TRPC3 (transient receptor potential cation channel subfamily C member 3)
- OGDHL (oxoglutarate dehydrogenase L)
- CACNA2D1 (calcium voltage-gated channel auxiliary subunit alpha2delta 1)
- MMRN2 (multimerin 2)
- FBXO41 (F-box protein 41)
- LLPH (LLP homolog, long-term synaptic facilitation factor)
- RFX2 (regulatory factor X2)
- NPTX1 (neuronal pentraxin 1)
- DHX34 (DExH-box helicase 34)
- DSTYK (dual serine/threonine and tyrosine protein kinase)
- GPC3 (glypican 3)
- NAB1 (NGFI-A binding protein 1)
- EIF1AY (eukaryotic translation initiation factor 1A Y-linked)
- RHO (rhodopsin)
- GPR27 (G protein-coupled receptor 27)
- RPL35A (ribosomal protein L35a)
- RBFA (ribosome binding factor A)
- FGF8 (fibroblast growth factor 8)
- PCDHA5 (protocadherin alpha 5)
- SLC22A7 (solute carrier family 22 member 7)
- RARA (retinoic acid receptor alpha)
- PRKCA (protein kinase C alpha)
- ENOX2 (ecto-NOX disulfide-thiol exchanger 2)
- AFDN (afadin, adherens junction formation factor)
- SSX3 (SSX family member 3)
- ABCB6 (ATP binding cassette subfamily B member 6 (LAN blood group))
- GFOD3P (Gfo/Idh/MocA-like oxidoreductase domain containing 3, pseudogene)
- CLCN7 (Cl-/H+ antiporter 7)

Decreased expression (100):
PRF1, MAGEA6, CYP7B1, TBKBP1, C5, TUBA3C, GAREM1, RTL10, ZNF557, CCDC85C, HOXA6, GLS2, SLC39A7, EBF2, EXOC6B, CAMKMT, THNSL1, RIN1, PRSS12, RRAGB, PMCH, LMTK1, NBEAL2, ANKFY1, MRAS,
PCDHGB5, CSRNP3, ACSBG2, CBLIF, ARHGAP22, H2AC14, LMNB1, ZNF816, METTL25B, ZDHHC14, LRRC61, MMP2, MAPK12, CWF19L1, TRMT9B, LOC100286895, KANSL1L, A1CF, ERCC5, NSUN6, GSTA3, AKR1C4, ZNF385D, KCNMB4, CDK3,
CLSPN, STAG3L4, DDN, GNB1L, DNAH7, KRT86, OTOF, ST3GAL5, VGF, ZNF215, IER3IP1, CLTCL1, SPRYD7, ZNF747, LY86, SETD1A, ZSCAN16, MRPS18C, CASZ1, BRINP2, TAF15, MUM1, ABCA11P, GPX2, ST6GALNAC5,
LOC202181, PRR15L, ZNF253, CEMIP2, SLC25A21, MTRF1, PRSS53, RNF19A, GALK1, PROX1, VASH1, ABCA3, DRC4, PCDH12, MANBA, CEMP1, R3HCC1L, STRN, SAYSD1, DET1, PDK4, VGLL3, KIAA0319L, GTF2A1, THRAP3
